# Mafenide

Organism: Homo sapiens
Source: Enrichr library LINCS L1000 Chem Pert Consensus Sigs
Set type: genes differentially expressed after treatment with a drug or compound
Resource: https://maayanlab.cloud/sigcom-lincs/#/Download

Up-regulated or higher (245):
ACADM, ACTA2, ACTB, ADA, ADGRL2, AGAP1, AHR, AICDA, AKAP12, ALDH1A3, ANKRD46, APLP2, APOBEC3G, AQP3, ARHGAP32, ARMCX1, ARNT2, ATAD2, ATF1, ATP1A1, ATP6V1A, B4GALT6, BCL11A, BEX1, BMI1,
BMP4, BRIP1, BUB1B, CA2, CASD1, CASP2, CCN3, CCNB2, CD200, CDC25A, CDC25B, CDC27, CDC6, CDC7, CEACAM1, CEACAM6, CEACAM7, CEBPD, CFI, CHEK1, CHRNA3, CHST11, CHST15, CLCA4, CLIC5,
CNN3, COCH, COL3A1, COLEC11, CP, CRABP2, CRYBG1, CSDE1, CSE1L, CYB5R4, DCK, DDX21, DERL1, DICER1, DKK1, DLC1, DLD, DMXL2, DNAJA1, DNAJA3, DPYD, DUSP11, EDN3, EIF5A, ELOC,
EMX2, ENC1, ENPP2, EREG, ERLIN1, EXT1, FABP6, FANCG, FASTKD5, FEN1, FEZ1, FGF9, FKBP11, FTO, FXYD2, GAP43, GATM, GINS1, GNAS, GNE, GRIA2, GSTA1, GTPBP8, GUCY1B1, HEY1,
HLA-DQA1, HMGN1, HNRNPL, HOXB7, IFITM2, IFITM3, IRAK3, ISL1, IVNS1ABP, JADE2, JCHAIN, KCNJ2, KCTD12, KIF20A, KIF23, KLHDC8A, KRT13, KRT19, L1CAM, LAMP5, LCP1, LEPR, LGALS3, LMNB1, LMO2,
LPL, LY6E, MAB21L1, MAOB, MAT2A, MCM10, MCM2, MDK, MEIS1, MEIS2, MGP, MSH2, MTMR6, MUC16, MYD88, MYO1B, NCAPD3, NCK1, NOL11, NRIP1, NUP153, NUP160, NUP205, NUTF2, OAT,
OBSL1, PAFAH1B1, PAPSS2, PAXIP1, PBX3, PDE4B, PDP1, PDZD2, PDZD8, PI3, PLA2G4A, PLAAT4, PLAC8, PLAT, PLCB1, PLXNA2, PMEPA1, PNMA2, PNMA8A, PODXL, POLE2, POSTN, PRDX2, PRF1, PRIM2,
PRKAR2B, PROM1, PRSS3, PTPN3, PUDP, PUM2, RAB5C, RBBP4, RBM26, RBP1, RCAN2, REG1A, RFC3, RGS4, RGS5, RHOBTB3, RNF38, RNF6, RPA3, RREB1, RTN2, S100A8, SCG2, SDC1, SDHD,
SERPINB1, SERPING1, SLC25A32, SLC27A6, SLC35G2, SLC47A1, SLC4A4, SMAGP, SNAP25, SNCAIP, SNX10, SPARCL1, SRSF7, SST, STAR, STMN2, STT3A, TACC1, TASOR, TBC1D9, TCERG1, TFPI, TIMP1, TLK1, TMX4,
TNFSF10, TOP1, TOP2A, TPBG, TPM4, TSPAN7, TSPYL5, TTF2, TUBGCP3, UBE2E3, UBR7, UCHL5, VTCN1, WDR76, XPO7, ZFR, ZNF217, ZNF22, ZNF318, ZNF512B

Down-regulated or lower (250):
PRG2, CXCL13, VAMP1, AKAP7, MAST4, TM9SF3, VEGFC, CXCL11, TES, EIF1AY, IRF9, PLD3, SCNN1A, IL1B, AKR1C2, CAVIN1, CORO1A, LTBP4, RABAC1, TRIM22, TNNT1, DDHD2, NDNF, SPAG16, TPSAB1,
RHOB, CEACAM8, CD151, TOX3, MAFB, AGR2, SCGB2A2, ARG1, TM6SF1, ATP8B1, COBL, CRIP2, ZNF586, AHSG, PGLS, IL6ST, GRN, HOMER1, APOD, SPSB1, DNAJB2, FBN1, DAAM1, IER3, CCS,
HERC6, CKB, TECR, SERPINB7, HMG20B, HMOX1, LYRM4, FKBP10, NQO1, SLC38A6, COL4A2, BTG1, GADD45A, BIN1, ENPP1, PLBD1, NTS, HBD, BASP1, IRF7, CHMP4A, TPD52L1, STATH, ANXA3, PRKCSH,
FKBP14, EPX, CLC, IL6, TXNIP, EPHX1, FGFR3, ADCY2, ZSCAN18, GNG11, RAB32, PRKACB, TCN1, ARC, MT1F, ALDH1A1, HSPA2, GM2A, GLDC, IFIT1, LONP2, PPBP, DDIT4, GPX2, ITGA6,
CXCL3, TNFAIP8, CGA, GAREM1, SIRT3, ZNF587, PHLDA2, COMP, NEFH, SLC38A1, CD52, TFF1, TPSB2, IL7R, IKZF1, NPDC1, MATN2, GOLM1, SFN, SPINT2, SRPX, MT1X, SPOCK1, PMEL, GUSB,
CD9, EIF3G, ABHD4, PNMA1, NDRG2, RBPJ, LTB, CXCL9, CTSL, FOXO1, HMGCS2, ICAM1, RGS10, ZC3H12A, TFF3, SAMD4A, UCHL1, SORBS3, EGR2, PAWR, ASMTL, CD2, TGFBR2, RNF128, OFD1,
SEC14L2, IL32, NOTCH2NLA, S100P, NEBL, VAMP8, SDC4, LIF, LRRC15, ZCCHC24, MFAP3L, STAB1, SCAND1, GASK1B, NKX2-2, ZMAT3, DYNC1LI2, LDHB, TCF4, ZNF91, CRK, IFI44L, RDH11, PHACTR2, CXCL8,
SEMA3C, FOSL1, BUD23, RETREG1, PERP, MAP7, SELE, R3HDM4, BCL2A1, ATG101, QPCT, PLA2G15, MFSD12, FRS2, THBS4, SORD, SLC2A3, MX1, PSEN1, SFRP4, LTBP3, FGFR1, CH25H, MYDGF, AZGP1,
GPR137B, GPX1, SH3TC1, TSPO, SMTN, KLHL24, PIK3CA, PLAU, OLIG2, MMP3, G0S2, DEPTOR, NUDC, TAOK1, KLF9, FADS3, PTPRD, WASHC3, GSN, COTL1, AKR1C1, ABHD2, GPRC5B, F5, MSRB1,
TNKS2, PBXIP1, CPS1, LEF1, YPEL5, TALDO1, FAHD2A, DHCR7, PIR, DIXDC1, TXNDC9, CLSTN2, GPM6B, TGFBI, SLC7A11, CPA3, MAP2K2, PBX1, DEFA4, CRISPLD2, TACC2, STX8, RPS4Y1, HAVCR1, IGF1
